Gene list: Yy1 Mitochondrial-Related Account Immunoglobulin GSE145161 1
Species: Mus musculus
Database: Enrichr library RNAseq Automatic GEO Signatures Mouse
Study: GSE145161
Set type: genes differentially expressed between conditions of a GEO RNA-seq study

Up-regulated or higher (250):
Mbd5, Sgo1, Setd4, Spata1, Tmem108, Nek4, Ppm1e, Spef1, Igf2bp3, Magi3, Man2a1, Erlec1, Cyb5d2, Ppcdc, Zfp518a, Mtrfr, Ndrg3, Itgb3, E2f7, Rpp30, Paip2b, Tsacc, Sclt1, Wrn, Zfp672,
Pbx3, Sh3bgrl2, Usp45, Sumf1, Fbxo36, Mttp, Evi5, Ift88, Lca5, Trim68, Mrtfb, Afdn, Msh5, Zfp870, Armc9, Bclaf3, Arap2, Lancl2, Dcaf10, Osbpl11, Mrpl1, Serpinb6a, Zswim9, Uvssa, Stn1,
Ganc, Saxo2, Slc25a24, Gm12034, Rad21, Dynlt2a2, Itgav, Dglucy, Fbxl20, Pigm, Adamts10, Tbc1d32, Fam204a, Lpgat1, Snrnp35, Zfand4, Msrb3, Fbxo38, Dcaf6, Skp2, TCTE3, Abhd5, D3Ertd751e, Snx10, Ptpn12,
Serpinb6b, Cgas, Mtif2, Psrc1, Zscan26, Bst2, Zdhhc15, Oaz2, Adam10, Slc19a2, Trp53inp1, Rmnd5a, Ublcp1, Tab3, Cdkn1a, Qrsl1, Lrrc41, Gkap1, Slk, Ggps1, Nckap1, Iars2, Utp20, Angel2, Zbtb26,
Tshz1, Glipr1, Nr1d2, Ttc32, Elk4, Mix23, Bcl2l11, Lekr1, Gstt1, Mrps27, Vps11, Il5ra, Trmt1, Ttc8, Kif1b, Cenpv, Rab11fip2, Aga, Parp12, Kiz, Rassf2, Ino80d, Trip12, Plcd3, Agtpbp1,
Dnajc11, Papolg, Polk, Sipa1l1, Fubp3, Rap2a, Gabpb2, Tspoap1, Ercc5, Serpine2, Ctnna1, Slc25a4, Spty2d1, Tnc, Dclk2, Ei24, Ccdc88a, Chd8, Mims1, Zfp433, Tyw3, Dcp2, Pik3r3, Tbc1d5, Mt1,
Chchd6, Acap2, Phlda3, Apaf1, Zfp236, Ankrd33b, Serpinb9, Etv5, Mettl8, Pstk, Plekha1, Mettl4, Bivm, Ift80, Rb1cc1, Mmut, Cntln, Cep43, Ccdc191, Rnf169, Cdkn2a, Spg11, Galnt7, Exd2, Pde7b,
Tfdp2, Ak3, Mab21l2, Ccdc138, Zfp512, Gm10297, Fbf1, Jun, Sanbr, Tnfsf8, Spsb1, Ccng1, Hspb6, Cttn, Hmg20a, Mtmr2, Tmem72, Gpd2, BC025920, Exosc10, Bcl2l2, Rala, Stk35, Paip2, Mfn1,
Usf1, Snap91, Aldh3a2, Aak1, Reep5, Ikbkg, Ryk, Crem, Mrps15, Plk2, Ulbp1, Gm9958, C920009B18Rik, Sulf2, Thap1, Ociad2, Pde8a, Nek7, Zfp626, Dmxl1, Ccdc73, Ptrhd1, Rab13, Clgn, Zfp664,
Itgb3bp, Tmed3, Csnk1g1, 0610030E20Rik, Zfp933, Ankrd13c, GM15662, Psmb7-ps2, Dhx40, Snap47, Kat2b, Pfdn4, Cyp4f13, Chrnb1, Klhl22, Rmnd1, Mt2, Shld2, Ulk2, Trim56, Nrip1, Apol7b, Rcan1, Ddias, Lxn

Down-regulated or lower (250):
2310022B05Rik, 2610008E11Rik, 2610318N02Rik, 4930503L19Rik, A430033K04Rik, Actr3b, Akap8l, Akap9, Ap2m1, Ap4s1, Arhgef3, Arl6ip5, Armcx4, Atf3, Atf4, Atmin, Atp5f1a, Atp5if1, Atp6v1b2, BC035044, Bcas2, Bcat1, Bcl2a1b, Bcl2a1d, Bend5,
Blk, Bmi1, Bphl, Btbd1, Casp1, Casp3, Cd180, Cd24a, Cd72, Cd93, Cdk2ap1, Cdk5rap2, Chchd10, Chd2, Clcn6, Clstn1, Clybl, Cox20, Cox7b, Creg1, Csf2rb, Ctnnal1, Cybb, Dcps, Decr1,
Dmac2, Dock8, Dtx3, Ech1, Eci1, Egr2, Ehd3, Eif1ax, Eif4g2, Eno1, Etfb, Evl, Ezr, Fads2, Fam234b, Fcer2a, Fcmr, Fdft1, Fkbp3, Fnta, Fundc2, Gatm, Gde1, Gdi1, Gimap7,
Ginm1, Grhpr, Grm6, Gypc, H2-Q7, Hadha, Haus7, Hemgn, Higd1a, Hmgb3, Hmgcr, Hnrnph3, Hsd17b10, Hsd17b8, Idi1, Ighg1, Ighg2b, Ighg3, Il1r2, Il2rb, Ints8, Isg20, Jmjd8, Jtb, Khdc4,
Kidins220, Kmo, Kynu, L3mbtl2, Lad1, Lcp2, Letmd1, Lman1, Lmf1, Lpcat3, Lrpap1, Lss, Ltb, Ly86, Map3k4, Map7d3, Mcm5, Meaf6, Mesd, Mkrn1, Morf4l1, Mpdu1, Mrpl42, Mrps18b, Mtch2,
Mtmr3, Myl6, Naca, Nampt, Nasp, Ncoa1, Ndufaf6, Ndufb11, Nefh, Neurl3, Niban1, Nipsnap1, Noc2l, Nop53, Tec, Nsdhl, Nsf, Nt5dc2, Ogt, Oit3, Parp2, Pccb, Pdxk, Pebp1, Pepd,
Pfdn5, Pfkp, Pgam1, Pgd, Pgk1-rs7, Pgm1, Phf19, Pi4ka, Plekha5, Pnp, Polb, Pole2, Ppp2ca, Ppp4r1l-ps, Ppt1, Prdx3, Prdx6, Prelid1, Prepl, Prkaa1, Prkcb, Prmt5, Pros1, Prpsap2, Psmc3,
Psmd11, Ptgir, Pyurf, Qsox2, Qtrt1, Rab27a, Rab8a, Rassf5, Rbmx, Rdh11, Rdx, Rit1, Rnf113a1, Rpl38-ps2, Rpn1, Rrp7a, Rundc1, S100pbp, Sfxn1, Sgcb, Smim3, Smim30, Snx5, Acat2, Sorl1,
Spata24, Sqle, Sri, Srp68, St8sia6, Stat5a, Strip1, Strn4, Stxbp2, Sucla2, Suclg2, Supt20, Syf2, Synrg, Sytl3, Taf4, Taf9b, Tagap, Taldo1, Tapt1, Tex9, Tgfbr1, Thy1, Ticam2, Timcc,
Tnfrsf22, Togaram1, Trp53i11, Ttc27, Ttyh3, Ubxn2b, Uqcrc1, Usp11, Vamp2, Vezf1, Vma22, Vps35l, Ywhaq-ps3, Yy1, Zbtb22, Zcchc18, Zcchc3, Zfand1, Zfp146, Zfp157, Zfp318, Zfp39, Zfp810, Zmat2, Zmym2
